Gene list: Bimatoprost_A-172
Species: Homo sapiens
Database: Harmonizome dataset Tahoe Therapeutics Tahoe 100M Perturbation Atlas
Description: Bimatoprost perturbation in A-172 cell line (Tahoe Therapeutics)
Set type: drug perturbation
Association: gene-drug perturbation associations by differential expression of gene following drug perturbation
Measurement: gene expression by RNA-seq

Increased expression (100):
- PODXL (podocalyxin like)
- ASPH (aspartate beta-hydroxylase)
- MSN (moesin)
- CALR (calreticulin)
- FN1 (fibronectin 1)
- HSP90B1 (heat shock protein 90 beta family member 1)
- COL5A1 (collagen type V alpha 1 chain)
- ADAMTS6 (ADAM metallopeptidase with thrombospondin type 1 motif 6)
- HSP90AB1 (heat shock protein 90 alpha family class B member 1)
- PRSS23 (serine protease 23)
- PITPNC1 (phosphatidylinositol transfer protein cytoplasmic 1)
- CDH13 (cadherin 13)
- CANX (calnexin)
- DST (dystonin)
- MACF1 (microtubule actin crosslinking factor 1)
- ANKRD11 (ankyrin repeat domain 11)
- RRM2 (ribonucleotide reductase regulatory subunit M2)
- RAI1 (retinoic acid induced 1)
- IGFN1 (immunoglobulin like and fibronectin type III domain containing 1)
- TMSB4X (thymosin beta 4 X-linked)
- AHNAK2 (AHNAK nucleoprotein 2)
- BZW1 (basic leucine zipper and W2 domains 1)
- ATP1B1 (ATPase Na+/K+ transporting subunit beta 1)
- DSPP (dentin sialophosphoprotein)
- MYL6 (myosin light chain 6)
- SERPINE1 (serpin family E member 1)
- ABL2 (ABL proto-oncogene 2, non-receptor tyrosine kinase)
- CACNA2D3 (calcium voltage-gated channel auxiliary subunit alpha2delta 3)
- HDAC9 (histone deacetylase 9)
- VEGFC (vascular endothelial growth factor C)
- PTMA (prothymosin alpha)
- SORBS2 (sorbin and SH3 domain containing 2)
- LAMC1 (laminin subunit gamma 1)
- ENO1 (enolase 1)
- LDHA (lactate dehydrogenase A)
- NEK7 (NIMA related kinase 7)
- PPP1R15A (protein phosphatase 1 regulatory subunit 15A)
- ETS1 (ETS proto-oncogene 1, transcription factor)
- LNPEP (leucyl and cystinyl aminopeptidase)
- SET (SET nuclear proto-oncogene)
- EZR (ezrin)
- AFDN (afadin, adherens junction formation factor)
- TPM3 (tropomyosin 3)
- PLOD2 (procollagen-lysine,2-oxoglutarate 5-dioxygenase 2)
- ADAM9 (ADAM metallopeptidase domain 9)
- MAP4K4 (mitogen-activated protein kinase kinase kinase kinase 4)
- ABCA1 (ATP binding cassette subfamily A member 1)
- RASAL2 (RAS protein activator like 2)
- GADD45A (growth arrest and DNA damage inducible alpha)
- NPM1 (nucleophosmin 1)
- COPA (coat protein complex I subunit alpha)
- APP (amyloid beta precursor protein)
- TOP2A (DNA topoisomerase II alpha)
- MCL1 (MCL1 apoptosis regulator, BCL2 family member)
- HMGB2 (high mobility group box 2)
- PBX3 (PBX homeobox 3)
- PUM2 (pumilio RNA binding family member 2)
- SLC16A3 (solute carrier family 16 member 3)
- LRRFIP2 (LRR binding FLII interacting protein 2)
- CDC73 (cell division cycle 73)
- DNAJC5 (DnaJ heat shock protein family (Hsp40) member C5)
- MYH9 (myosin heavy chain 9)
- GDI2 (GDP dissociation inhibitor 2)
- PLXNA2 (plexin A2)
- EIF3A (eukaryotic translation initiation factor 3 subunit A)
- FAM13B (family with sequence similarity 13 member B)
- TMF1 (TATA element modulatory factor 1)
- CYTH3 (cytohesin 3)
- SLCO1B3 (solute carrier organic anion transporter family member 1B3)
- PDLIM5 (PDZ and LIM domain 5)
- PTK2 (protein tyrosine kinase 2)
- TUBA1B (tubulin alpha 1b)
- BCLAF1 (BCL2 associated transcription factor 1)
- HAPSTR1 (HUWE1 associated protein modifying stress responses)
- RPS12 (ribosomal protein S12)
- LAMC2 (laminin subunit gamma 2)
- CERS2 (ceramide synthase 2)
- DIAPH3 (diaphanous related formin 3)
- KIF18B (kinesin family member 18B)
- MED13L (mediator complex subunit 13L)
- FXR1 (FMR1 autosomal homolog 1)
- PDE4D (phosphodiesterase 4D)
- E2F7 (E2F transcription factor 7)
- MBNL1 (muscleblind like splicing regulator 1)
- IFI6 (interferon alpha inducible protein 6)
- TRIO (trio Rho guanine nucleotide exchange factor)
- PSME4 (proteasome activator subunit 4)
- S100A6 (S100 calcium binding protein A6)
- PICALM (phosphatidylinositol binding clathrin assembly protein)
- CELF1 (CUGBP Elav-like family member 1)
- SMC4 (structural maintenance of chromosomes 4)
- SH3RF1 (SH3 domain containing ring finger 1)
- TMEM87A (transmembrane protein 87A)
- AFF4 (ALF transcription elongation factor 4)
- HNRNPA3 (heterogeneous nuclear ribonucleoprotein A3)
- CORO1C (coronin 1C)
- SLC7A11 (solute carrier family 7 member 11)
- CIP2A (cellular inhibitor of PP2A)
- GADD45B (growth arrest and DNA damage inducible beta)
- PLK2 (polo like kinase 2)

Decreased expression (100):
- GAPDH (glyceraldehyde-3-phosphate dehydrogenase)
- SPARC (secreted protein acidic and cysteine rich)
- KCNMA1 (potassium calcium-activated channel subfamily M alpha 1)
- LOXL2 (lysyl oxidase like 2)
- MT2A (metallothionein 2A)
- FBN1 (fibrillin 1)
- S100A10 (S100 calcium binding protein A10)
- COL1A2 (collagen type I alpha 2 chain)
- HLA-B (major histocompatibility complex, class I, B)
- HSPA5 (heat shock protein family A (Hsp70) member 5)
- TMSB10 (thymosin beta 10)
- MARCKS (myristoylated alanine rich protein kinase C substrate)
- CCND1 (cyclin D1)
- CD99 (CD99 molecule (Xg blood group))
- FNDC3B (fibronectin type III domain containing 3B)
- DLG1 (discs large MAGUK scaffold protein 1)
- FTL (ferritin light chain)
- TPM4 (tropomyosin 4)
- POTEF (POTE ankyrin domain family member F)
- LMNA (lamin A/C)
- COL3A1 (collagen type III alpha 1 chain)
- TIMP2 (TIMP metallopeptidase inhibitor 2)
- POLR2A (RNA polymerase II subunit A)
- SCD (stearoyl-CoA desaturase)
- RHOBTB3 (Rho related BTB domain containing 3)
- IFITM1 (interferon induced transmembrane protein 1)
- SQSTM1 (sequestosome 1)
- AHNAK (AHNAK nucleoprotein)
- COL5A2 (collagen type V alpha 2 chain)
- STC1 (stanniocalcin 1)
- HLA-C (major histocompatibility complex, class I, C)
- MYO9B (myosin IXB)
- DPYSL2 (dihydropyrimidinase like 2)
- CTSB (cathepsin B)
- RPL35A (ribosomal protein L35a)
- ACTG1 (actin gamma 1)
- HSPB1 (heat shock protein family B (small) member 1)
- RPS23 (ribosomal protein S23)
- SBF2 (SET binding factor 2)
- ANXA2 (annexin A2)
- PLAT (plasminogen activator, tissue type)
- ZBTB20 (zinc finger and BTB domain containing 20)
- PKM (pyruvate kinase M1/2)
- GPC6 (glypican 6)
- NAV1 (neuron navigator 1)
- RRBP1 (ribosome binding protein 1)
- IFIT3 (interferon induced protein with tetratricopeptide repeats 3)
- RPL23 (ribosomal protein L23)
- SERPINE2 (serpin family E member 2)
- PHLDA1 (pleckstrin homology like domain family A member 1)
- RPL28 (ribosomal protein L28)
- FBXL7 (F-box and leucine rich repeat protein 7)
- ANKIB1 (ankyrin repeat and IBR domain containing 1)
- IFITM3 (interferon induced transmembrane protein 3)
- NDRG1 (N-myc downstream regulated 1)
- DPYSL3 (dihydropyrimidinase like 3)
- RPL32 (ribosomal protein L32)
- SEMA5A (semaphorin 5A)
- HDLBP (high density lipoprotein binding protein)
- ITGB1 (integrin subunit beta 1)
- HERC4 (HECT and RLD domain containing E3 ubiquitin protein ligase 4)
- MYOF (myoferlin)
- FLNB (filamin B)
- RPS6 (ribosomal protein S6)
- FTH1 (ferritin heavy chain 1)
- RPS19 (ribosomal protein S19)
- P4HA2 (prolyl 4-hydroxylase subunit alpha 2)
- RPS5 (ribosomal protein S5)
- RPS11 (ribosomal protein S11)
- NUFIP2 (nuclear FMR1 interacting protein 2)
- RPS13 (ribosomal protein S13)
- P4HB (prolyl 4-hydroxylase subunit beta)
- EIF1 (eukaryotic translation initiation factor 1)
- LIMS1 (LIM zinc finger domain containing 1)
- RPS8 (ribosomal protein S8)
- GNAS (GNAS complex locus)
- OPTN (optineurin)
- SLC25A37 (solute carrier family 25 member 37)
- PRRC2C (proline rich coiled-coil 2C)
- RPS15 (ribosomal protein S15)
- KDM5B (lysine demethylase 5B)
- BHLHE40 (basic helix-loop-helix family member e40)
- UBC (ubiquitin C)
- RPLP2 (ribosomal protein lateral stalk subunit P2)
- BACE2 (beta-secretase 2)
- RPLP1 (ribosomal protein lateral stalk subunit P1)
- MTDH (metadherin)
- CLU (clusterin)
- MAP1LC3B (microtubule associated protein 1 light chain 3 beta)
- RPL19 (ribosomal protein L19)
- DCBLD2 (discoidin, CUB and LCCL domain containing 2)
- SLC22A23 (solute carrier family 22 member 23)
- NAV2 (neuron navigator 2)
- TAOK1 (TAO kinase 1)
- ACTN4 (actinin alpha 4)
- RAB1A (RAB1A, member RAS oncogene family)
- FUS (FUS DNA/RNA binding protein)
- RPL31 (ribosomal protein L31)
- RNF19A (ring finger protein 19A, RBR E3 ubiquitin protein ligase)
- USP34 (ubiquitin specific peptidase 34)
